# GSE220520 3 V 0 ETHANOL MOUSE

Organism: Mus musculus
Source: Enrichr library RummaGEO DrugPerturbations 2025
Set type: genes differentially expressed after treatment with a drug or compound
Resource: https://rummageo.com/

Up-regulated or higher (345):
Abca7, Abcf2, Acox2, Acp3, Adprh, Adrb2, Aen, Afdn, Aldh3b1, Alkbh6, Ankrd2, Ankrd27, Apcs, Arel1, Arf4, Arf6, Atg16l2, Atp2a2, Atp6v1d, B3galt1, Baz1a, Bbs9, Bco1, Birc2, Bmal1,
Bmper, Btg3, Calr, Calu, Capn8, Cpb2, Caskin2, Ccdc120, Ccdc125, Ccl5, Cd28, Cd300lf, Cd302, Cd33, Cd63, Cd9, Cebpd, Cerk, Cerkl, Cidec, Clcf1, Cldn14, Col4a1, Col4a2, Coq8b,
Creb3l1, Creb3l3, Creld2, Crybb3, Cstb, Ctsl, Cxcl9, Cyb561, Ddit3, Ddit4, Ddx28, Desi2, Dlgap2, Dnah12, Dnajb11, Dnajc12, Dnajc3, Dot1l, Dpep2, Dph5, Dpy19l1, Edc4, Ednra, Eif4e, Elf3,
Enpp4, Erp27, Etfbkmt, Ezr, Fabp4, Fam135a, Fam187b, Fbxo28, Fbxo4, Fbxw9, Fcamr, Fcer1g, Fcf1, Fga, Fgb, Fgg, Fgl1, Fgr, Fkbp10, Flot1, Fndc3b, Ftsj3, Fxyd5, Gadd45g, Galnt2,
Gas2l1, Gata6, Gde1, Gfra1, Gnl2, Gpat3, Gpkow, Gpr107, Gpx3, Grina, Grn, Hesx1, Hoxa4, Hp, Hpx, Hsp90aa1, Icam1, Ifitm5, Igdcc4, Ikbke, Il10, Il18bp, Il1r1, Insc, Ints6,
Ip6k3, Iqck, Irf7, Isyna1, Itga5, Itga7, Itgam, Itgb3, Itih3, Itih4, Kbtbd8, Kcnt2, Kctd17, Kirrel1, Klhdc10, Klhl2, Kras, Lama5, Lcn2, Ldhd, Litaf, Lpar1, Lrfn3, Lrg1, Ltv1,
Mad2l2, Man2a1, Manf, Map3k14, Map4k4, Map7d1, Mapk13, Marco, Mark2, Mbd6, Mcam, Mdm2, Med24, Megf8, Mgat5, Miga1, Mmp14, Mphosph6, Mrap, Mrtfa, Ms4a8a, Msrb3, Mt3, Mthfd1l, Mthfr,
Mtnr1b, Mvp, Myd88, Myo16, N4bp1, Naa25, Ncf4, Nedd9, Neu3, Nfia, Nfkbia, Nfkbiz, Ngdn, Nkx3-1, Nlrp12, Nmt1, Nol12, Nol4l, Nrg4, Nsrp1, Nudt18, Nus1, Ocstamp, Or10j5, Orm1,
Osmr, Pakap, Pawr, Pbdc1, Pbxip1, Pdgfra, Pdia4, Pdss1, Pgm1, Pgs1, Phf20l1, Pik3c2a, Pkm, Pla2g7, Plac8, Plat, Pld1, Polr1e, Pou6f1, Prcp, Prg4, Prkaa1, Prpf38a, Prss16, Psmd13,
Pstpip1, Ptrh1, Qsox1, Qsox2, Rab34, Rabepk, Rac2, Radx, Rbm3, Rcan1, Rcan2, Rcor1, Rdh13, Reep5, Rgs14, Rhbdf1, Rhbdf2, Rnf149, Rnf19a, Rpn1, Rrp12, S100a11, Sack1a, Sarm1, Scamp5,
Scara5, Scn5a, Sdf2l1, Sdsl, Sec13, Sec61g, Setd1a, Sf3b3, Sftpd, Sh3pxd2b, Slamf9, Slc11a2, Slc12a4, Slc25a12, Slc35b1, Slc35f6, Slc37a1, Slc39a14, Slc41a2, Slc45a1, Slc52a2, Slc6a8, Slc75a1, Smim3, Snx10,
Spcs2, Specc1, Spns1, Spon1, Sppl2a, Srgn, Ssbp4, Ssr2, Steap1, Strbp, Stt3b, Stx6, Stxbp3, Synpo, Syt12, Tab2, Tacc2, Taf2, Taf9, Tagln2, Taok2, Tbl2, Tbpl1, Tfdp1, Thbd,
Timm10b, Timp1, Timp4, Tlnrd1, Tm4sf19, Tmed4, Tmed5, Tmed7, Tmed9, Tmem120a, Tmem125, Tmem62, Tmem82, Tmem87b, Tmprss15, Tnfaip3, Tnfrsf12a, Tnip1, Tor3a, Tpd52, Tpm1, Tpm4, Trem1, Trmu, Tsen54,
Tssc4, Ttc1, Ttpal, Tubb4b, Ube2s, Unc119, Ung, Upf2, Usp35, Vamp5, Vasp, Vhl, Vill, Vmp1, Vps26c, Wfdc2, Xpnpep1, Zfp513, Zfp598, Zscan22

Down-regulated or lower (397):
Hexb Cfap20 Ids Cimip3 Cds2 Gstt1 Rdh10 Cyb5b Casp9 Fdx1 Reln Dbp Ptgs1 Hars2 Pm20d2 Cert1 Aagab Tent5c C2cd2 Cnppd1 Copg2 Rgs16 Angptl6 Tkt Aatk
Tlcd1 Nfix Abcd2 Vsig4 Slc16a2 Aifm3 Aspscr1 Pex7 Mapk1 Ltbp4 Rnf5 Ift172 Itga8 Setdb1 Rgn Fads1 Colec10 Abcb11 Ss18l1 Aldh5a1 Ilk Snap29 Sar1b Abtb1 Bco2
Aplp2 Ptms Hhat Dalrd3 Apoa2 Stat5b Lipa Pter Retreg2 Madd Acsm5 Vegfa Nes Apoe Ifih1 Ptgr3 Ggct Sepsecs Fggy Pitpnm2 Setd4 Zfp385c Gckr Tom1l2 Rmdn3
Gnpat Sned1 Rab5b Arrdc3 Lrit2 Ak2 Rnf167 Clcn4 Cyb5a Tmbim6 Mroh7 Fech Cyp4v3 Casp7 Nsmce4a Spata6l Ca3 Trim21 Mme Slc16a12 Pon1 Tprkb Dym Comt Zfp385b
Dhrs7 L2hgdh Epm2a Pygl Rxfp3 Cs Serpinf1 Lamc1 Col14a1 Robo2 Rnf141 Pcyox1 Taok3 Sgms2 Il1rap Ccnd1 Slc67a1 Ube2r2 Parp6 Timcc Prdx5 Atl3 Gm2a Gprc5c Ctdsp1
Hsd17b6 Echdc3 Sptlc1 Rarres1 Gch1 Proc Idh3b Sap18 Nqo1 Dapk2 Brd7 Nit2 Tnfsf10 Haus4 Mgst3 Arl6ip1 Pgrmc1 Azin1 Nagk Naa35 Gamt Chrne Inmt N4bp2l1 Slc66a2
Sesn1 Ppp1r37 Amdhd2 Smim10l1 Trhde Kctd2 Pxdc1 Prdx4 Nrn1 Pdcd4 Lrit1 Thrb Gbe1 Xylb Man2b1 Mboat7 Sgpp2 Rnf186 Glud1 Igfals Syne1 Ece1 Septin4 Arsb Cldn12
Lztr1 Pcbd1 Auh Ca8 Ccl27a Stau1 Atg3 Gabarapl1 Fbxo7 Rmdn2 Smc1a Afm Pm20d1 Tmem220 Plpp3 Slc25a21 Scrn3 Col4a3 Tspan15 Dennd2a Nfib Bri3 Prpsap2 Vps9d1 Plscr4
Slc1a2 Slc16a11 Pttg1ip Slc6a6 Cyp7b1 Accs Acad10 Bgn Gclm Kank2 Tbc1d17 Vapb Gcsam Aldh2 Tk1 Dgat2 Skp1 Svil Atp23 Mettl27 Ppp2r5d Nqo2 Cep250 Ntn4 Ugt3a1
Rdm1 Wfdc1 Ghrl C6 Pccb Prkg1 Kcna2 Rbm24 Macrod1 Otc Ppm1b D130043K22Rik Ptk6 Rnpepl1 Mthfs Nucb1 Alb Nrxn1 Adgrv1 Farp2 Gcsh Adi1 Ppid SERF1B C8g
Aadac Aco1 Pcyt2 Glul Abcg8 Gins4 Acadsb Deptor Txnl4b Gpld1 Sc5d Cyp27a1 Tmem50a Mipep Phlpp1 Retreg3 Cmtm8 Tbc1d9b Fam185a Man1a Kat2b Coasy Ormdl1 Cldn5 Tmem106c
Pth1r Astn2 Mlxipl Acp6 Cd1d1 Ugp2 Sugct Pitpnc1 Rbp1 Nadk2 Dhrs3 Prlr Cmtm6 Colec11 Dpp4 Dsg2 Abcb6 Gid4 Pigr Gpr12 Hcfc1r1 Mgat4b Slc38a4 Umad1 Cdh2
Elovl5 Cwf19l1 Tagln Cdadc1 Islr Eif4b Tpk1 Dynll2 Fads3 Ncmap Cd82 Maob Tcea3 Ropn1l Marchf8 Nars2 Pklr Asgr2 Arhgef9 Cct4 Gys2 Nono Slc22a23 Abhd14b Hrg
Hgfac Ptprf Robo3 Nr1d1 Pierce2 Dchs1 Gsto1 Txnrd2 Cryz Anapc2 Nudt13 Ndfip1 Klhl13 Fam219b Eif4ebp2 Sh3bp5l Serpina6 Lipc Cd300lg Ttr Art4 Mpped1 Dis3l Mtss2 Col18a1
Sft2d2 Pkp4 Tdp2 Aldh9a1 Adamts13 Stbd1 Hdac6 Papss2 Slc19a2 Cyb5r3 St13 Cadm3 Kdsr Acad9 Itm2b Mien1 Izumo4 Slc17a4 Srgap3 Pla2r1 Ddah1 Cd5l Rdx Mip Pard3
Dars1 Ca1 Mtx3 Hsd3b7 Kcnk10 Prelp Dele1 Lpcat3 Sh3glb2 Xkr8 Kifap3 Faah Rab14 Epor Map2k3 Faap100 Erlin2 Pcsk6 Rhbdd3 Isoc1 Nacc2 Ipo8

Study: GSE220520
